Gene set: CRCGN008_HEPG2_24H:G24
Species: Homo sapiens
Database: Harmonizome dataset Carcinogenome Chemical Perturbation Carcinogenicity Signatures
Description: c.i. acid orange 10 1.26 um perturbation at 24 h in HEPG2 (Carcinogenome)
Set type: small molecule perturbation
Association: gene-small molecule perturbation associations by differential expression of gene following small molecule perturbation
Measurement: gene expression by L1000 assay

Increased expression (1000):
ANO1, PEX11A, ZNF589, MMP25, IKBKE, FOXE1, ACR, FOXE3, TG, MAGIX, SH2D3C, AQP7, LGALS14, PDE6A, ZNF613, ZIC4, HOXA2, ANKRD40CL, TRPM6, DMRT1, CHRM2, VAV1, PPP1R13B, AMBN, NOX3,
PRRX1, G6PC2, TSHR, ZNF835, PARP11, DRAP1, EBF2, ELOA2, RPE65, CCN4, GDF10, PLA2R1, DRD1, ACOXL, FGF16, NPY4R2, TMEM156, PLIN1, PRH1-TAS2R14, PDE6H, GABRQ, INO80B, AJAP1, TNN, FOXD2,
MSI1, OR10H2, MMP2, TIMP2, NTN1, PCDHB8, SLC30A4, GCNT4, OR2W1, ATXN3L, PRDM5, SLITRK2, KIT, PRND, ZNF75D, RGL4, SOX30, CCDC144A, LGALS13, TCEANC2, OR1A1, GRIK3, GHR, IL36A, PAX8,
BCO1, ZPBP, KIF24, KLK15, LOC107985101, OR1E1, CHRM5, SYNGR3, CCR3, CCDC186, TESPA1, TACR3, SIRT4, LGI2, ADAMTS20, NPHP1, PHEX, PPEF2, CELA3B, CPLANE2, ABCC9, OR11A1, P2RX6, SLC25A31, RSU1,
KCND1, IL1R1, NME8, E2F2, PARP16, HRH4, INTS5, ADAM29, GRM6, CNTN5, CCDC177, TBCEL, CCDC121, CRYBA1, SLC4A5, OR1A2, SLC25A30, GPR12, CAPN1, MTA2, SMAD9, IKZF4, OR5I1, SOX2, CYSLTR1,
GFM1, ELMO1, KRTAP5-3, CLEC4E, HS3ST3B1, ZNF507, MAP3K13, ADAM30, CCKAR, PBOV1, FAABTP, PSG2, DGKI, OR2B6, TICAM1, HPSE2, LRRTM2, IMPG1, KCNA10, GRIK4, PRDM11, ADGRE5, TRHR, PTK2B, PACC1,
SPAM1, LOC100996750, PLEKHG5, LRRC3, AIPL1, FOXN1, DLX4, ADGRG1, CLDN14, ZNF80, CDK5R1, PAPOLG, KRTAP2-3, NDUFAF5, MLNR, RXFP3, BMP8B, PRKN, RBMXL2, P4HTM, MCOLN1, LMTK2, GNAI1, SNAI1, SH3BP5,
GPR137, ABCC5, CHRNB3, PAX7, MAP3K7CL, CCDC134, AGL, FBLN2, TMOD2, CHRFAM7A, FAM204A, SLC5A4, TCP11, DLX6, GTPBP10, NPAP1, BMP15, ZNF235, EEF1AKMT4-ECE2, MMP27, B3GALT5, ZNF428, TDRKH, SHC3, IFNW1,
GOLGA6B, CCDC92, SP4, NMBR, CNTNAP3B, TEX12, SLC7A4, APBA1, MYO16, CRYGA, OR7A10, ZBTB6, PDE11A, CARD14, PRKCG, TTC22, HLCS, ASIC3, N4BP3, GJA5, ANKRD34C, QPCTL, SEMA7A, GABRA4, LIPE,
HES2, BRS3, BTK, GNG13, CTAGE1, ADGRF1, PAPOLB, CCDC85B, OR2J2, SNTG2, SLC26A4, TAS2R9, NLK, KCNIP2, ADAMTSL4, GCM1, GPR68, SAMD4B, COLQ, NR3C1, DDX4, CCDC70, PAX1, IL5RA, GCM2,
DOP1B, PYGO1, ST3GAL5, TANC2, OR2B2, TEF, SLC6A20, OR2F2, CACNA1E, RTEL1, LEP, STMN3, PPIL6, NEUROD2, GPR173, H2BC21, KNL1, HSD3B1, REM1, DFFB, NFKBIB, EXOC6B, PF4V1, RRH, CHRNB4,
KCNA2, POU2AF1, ATP1B4, TUBAL3, GABRR1, FRS3, FBXL8, S1PR4, GABRD, PCDHGA10, GJA9, CASS4, CABP2, PRKG1, ZNF671, SPIN2A, PML, ZNF510, KRT24, COQ8B, GNAT2, VAX2, GPR132, SLC6A5, HTR3B,
ADRB2, CAMK1D, ZNF343, FRAS1, FZD7, KCNA4, SYCP1, OPRD1, CISD1, GUCY2F, NFKB2, CRHR2, PRKAG2, GML, OR2J3, EFR3B, FAM13C, PGP, DOCK3, KCNC4, CAMKV, AGBL3, PSORS1C1, GPC1, ANKH,
ULBP1, LINC02854, KIF26B, ZNF157, TAS2R7, CETN1, PPIAL4H, TGFB3, CACNA1B, IFNA5, TESK1, TAS2R8, NYX, TAS2R13, TAC4, FBXO22, CSK, NT5M, INTS3, PCDHGC3, PEDS1, CDH20, OR3A2, POM121L2, AFF2,
AMELX, SPI1, TAF6L, SPATA31A3, CBFA2T3, MAGEB4, SPATA1, CCL2, BORCS6, ZNF442, PRKCE, ZNF471, ZNF362, GABRG3, APOL5, NID2, TOM1L2, KLHL22, LPAR2, DNAAF8, APBB3, IFNA6, MTMR7, FOXO4, OCM2,
ADAMTS6, TRPC6, PCDHB6, OR7C2, LIPG, TAAR2, SPTBN2, ZNF154, NKX3-2, MTRF1L, DCAF4, OR51E2, PVRIG, S1PR2, PFKL, RBMY1J, OPRM1, NUCB2, HERC6, CRB1, CT55, OR2S2, PARD6B, GHSR, PLS1,
HSFX2, SLC2A11, CYSLTR2, BMP7, ASIC4, UBQLN3, PFKFB1, CHRNA10, PLXDC1, CHMP6, TAS2R3, NTRK1, NCF4, TMPRSS5, ABCD2, DLK2, OR3A3, CAPN11, GFRA3, PRDM9, IL21, MAGEC1, TUT1, GFOD1, KCNAB1,
INPP5J, RIC3, ADAM22, CABP5, ZNF674, PTGS2, KIF15, ADAM20, CPNE7, SLIT3, MAMLD1, KIAA0513, PPARGC1B, CD200R1, PTGIR, CEP41, EDA, CBR3, ZNF780B, CIAO3, GALNT14, NRL, AP4E1, ADCYAP1R1, C2CD2,
BCL2L14, MSH4, GRIN2D, PLSCR2, CSF2RB, EPHB2, UBE2L6, FMNL1, DAPK2, LRRN2, PCDHB1, SIX6, IFNA8, HSD17B3, TAS2R10, BMP10, DCX, UNC93B1, STXBP1, ATP1A3, EFNA2, GFRA2, ETV1, GUCY2D, ENTREP2,
PAX4, ASCL2, TRIM66, ITGA5, SYN2, AMELY, HOXC8, ARFRP1, IFNAR1, TRPC5, FAAP20, OR2H1, VGLL3, STIMATE, ADAM18, PPARA, CACNA1C, OR7A17, VN1R1, CRYGB, ASB4, KCNAB3, MS4A5, AFAP1, ZNF407,
ZNF74, SH2B2, RCVRN, KCNJ12, KRTAP9-9, UTRN, MROH7, STXBP6, OR3A1, EMC10, INSL6, ZBP1, SLC26A2, SLC2A4, GPR21, CACNG2, IGF1, ATP11B, TAS2R16, ADIPOQ, POLD4, ANO10, DNMBP, CYP2F1, RGSL1,
CRYBA2, BSN, SLC20A2, KCNJ10, RAVER2, ADRA1A, IL25, MROH9, LRTM1, ZNF514, RFPL1, GAA, MCPH1, CFAP68, EML3, SPO11, AANAT, TUBA8, PRRG3, EVC, MYH15, HOXD9, GLI2, GALNT12, CD180,
EPB41L4A, ADAM21, KDM4D, SCN4A, GNAT3, TRPV5, GRIN2B, ADRB1, MGAM2, NTNG2, NOL10, IFNA10, DRD5, CILP, KCNV2, OR7E24, MS4A2, PGBD5, SPICE1, PDE10A, ADAM19, TBX4, GPR75, TAS2R4, HAND2,
EPHB1, GNRHR, ADPRH, NHLH1, OXCT1, NDST3, CHRD, FAM135A, BMP8A, CELA2B, SUV39H2, PDHA2, UGT2A1, UNC5C, MAPK8IP1, CCDC9, PHF8, KLF8, CASK, DUSP21, LOXL1, CDH18, BCAN, OR1D4, SCN3B,
TMPRSS15, CDKL2, TRIM49B, SLC35A3, PDZD7, PRMT8, GDAP1L1, HSPB3, PRAF2, GLRA1, CUZD1, PRX, BICC1, CYLC2, GPR176, IFNA16, RELB, DOT1L, NMU, GPX5, GALR1, RFX1, USH2A, RAB40C, MCTP2,
CDH9, GFPT2, LHX6, ZBTB5, CYTH3, SCN11A, GP5, TMEM143, ST7L, PRAMEF13, CNTN6, SIGLEC5, SCRN1, SLC18A1, JPH3, CYRIA, NTM, BTG4, OSBPL7, TMEM223, MTNR1A, CDY1, DCLRE1A, TRAIP, PTPN6,
FUT2, TMEM101, PKLR, CBR1, BTNL3, PDE1B, GPR52, OMD, GAL3ST4, LY6G5C, MC5R, ZBTB17, AVPR1A, KRT32, FBN1, IL19, KLRC1, NANOS2, ZNF287, CPNE6, HEYL, TSHZ2, GNGT2, NPPA, PIWIL2,
FAM246A, KCNJ5, MPIG6B, NANOS3, SLC28A2, MXD3, SLC5A5, PPIL2, SACM1L, SLC22A14, EPHA7, OR1G1, CHRND, TPO, P4HA2, GRK4, NECAB2, ZBTB3, LYL1, ZEB1, NRG2, LILRB1, RGPD1, TCF7L1, IKZF2,
MC3R, AXIN1, RNASEL, PLEKHH3, SHOX, ADH7, KCNC1, GABRG2, KCNJ13, GP6, HIC1, JPH2, HOXA3, FAM184A, ABCB8, TP53AIP1, ELAVL2, TULP1, CASP2, LAGE3, CEACAM4, NXPH3, CPT1A, PPARG, HSPA1L,
ZNF592, VWA7, SIGLEC8, MAGEC3, SYNJ1, FSTL4, AMHR2, IL36R, DLGAP1, PREX2, CBL, DSCAM, MAPK11, DOC2B, PNLIPRP2, IQSEC3, TBR1, IL22, SIGLEC15, AFDN, CIDEA, SHCBP1L, SLC19A3, KCTD17, CPEB3,
GREM2, SCRT1, GLRA3, FN3K, DHX29, SHANK2, GPR135, KLHL29, FKBP6, NPFF, NEUROD4, DNAJC28, EZH1, KCNJ9, MAGEB3, MAPK4, PHKG2, DLX5, ACACB, ALOXE3, TRPM8, PCDHB12, ZNF225, GRIA4, TRIM49D2,
ADAM12, IL1B, CDC14A, CRYBA4, HTR6, DEF6, FRMPD1, TMEM35A, ATP10D, SEMA4F, PITPNM3, KCNA1, MSTN, FASLG, POLM, MLLT11, OR12D2, GLRA2, TMEM109, TIGD6, PCDHB13, SLC52A1, NPBWR2, ZAP70, SIM1,
PACS1, HSPG2, LOC105379278, ZNF180, MAPK8IP3, CDKL3, WRNIP1, FRMPD4, PCDHGB5, HCRTR1, MEF2C, GSC2, STON1-GTF2A1L, PTPN21, ADRA2B, GFRA4, MOGS, GRWD1, GCGR, ZBTB33, HAVCR1, C1QTNF3, SPATA17, PSME2, KITLG,
TREH, UNC5B, RPS6KA6, PDE6C, GPRC5D, PRR14L, BRINP3, CPLX2, CFAP74, DYRK1B, PSG3, PAPPA2, PCDHA10, BUB1B-PAK6, TRIM62, EMX1, ZNF639, TRPV1, DAZL, GRAPL, FGF20, HTR4, TRMT61A, MORC1, RAB40A,
CCDC82, MERTK, PSPN, TLL2, ITGAX, ERG, DENND3, HLA-DOB, BCL2, AKAP5, PLCE1, KCNB2, NCR1, IL24, MOCS1, OAS2, ZNF354A, ZNF778, ANKS1B, LINC02210-CRHR1, SZT2, JAK3, NGFR, KRTAP1-3, NRXN1,
ADCY10, H2BC12, HECW1, TBC1D10C, CCT8L2, SHPK, RFX3, IAPP, STOML1, FFAR3, KIAA0040, IFNA21, TRPV4, FSHR, DIPK2B, DGKG, CTXND1, MC2R, JAKMIP2, MAST2, HTR5A, PRDM8, TFDP3, HTR1A, TLL1,
OPRL1, RFX4, TEX28, TSBP1, INPP4B, ZNF506, CMKLR1, NSD3, POU6F1, DNM1, RAG1, FBXW10B, DCHS2, TNP2, AMH, XCR1, DYNLT3, TRANK1, HTR1B, ITGB3, RNLS, SLC6A7, WNT10B, CNKSR2, DRD3,
GNAT1, USP53, TMEM121, TPSG1, DDX51, LIMD2, CNTFR, BTN1A1, IL4, USP20, GRHL2, OLIG2, BGN, BMP3, PCDH11X, PHF24, ANP32D, YIF1B, WNT11, A4GNT, NIPSNAP3B, CYCS, LOC100996709, KCNB1, GEMIN8,
CNNM1, KLRC4, SMAGP, KIR2DS2, LSAMP, GBX2, SLC11A1, ARL17B, B3GAT1, MGAT4C, ACSBG2, KIAA0408, NXPE4, SNTG1, PDE8B, VAV3, ARHGEF38, OR7C1, CALCR, TBL1Y, SLC5A7, PRUNE1, PHAF1, IL17F, PDE5A,
PIWIL1, ZKSCAN7, MLH3, KRT37, SPACA1, TLE3, LOC128966622, LSM14B, PARP6, UST, TRAPPC14, ERVMER34-1, ST8SIA5, RFPL2, TNFSF11, LGALS8, SASH3, ZNF132, ZNF81, MEGF6, SPTBN5, LIMK1, TAGLN3, DGKB, SAMD14

Decreased expression (882):
NUP85 FASTKD5 FBXL12 MRPS7 CDC25B DDIT4 TM9SF2 MRPL58 UBE3C DNM1L SAP30BP NLRP2B IL4R STAMBP IGF2BP2 SKIC2 PLOD3 PYCR1 PGAM4 COG4 PLK1 SNX6 CMC2 PIK3R4 COG2
ABT1 ENOPH1 NHERF1 ISOC1 LAP3 B4GAT1 HDAC1 NFE2L2 STX4 HSD17B11 UFM1 IDH1 SLC19A2 DFFA TBCB BNIP3L INPP1 CDKN1B HYAL2 LOC112694756 PMPCA NAXD NUDT15 CCNH PSMB10
LSM6 SEMA3B SLC5A6 TSPAN4 PSMF1 ZW10 RBM15B LDHD ARFIP2 CRELD2 GTPBP8 SLC25A13 DECR1 SLC7A5 ETFB RPS4Y1 FABP5 COG7 HERPUD1 ZMIZ1 PLEKHJ1 SLC25A32 TWF2 TAF11 ABCB6
PROS1 MTERF3 FOSL1 FAIM NT5DC2 PCCB FOS FBXO7 TRIM13 C2CD5 NGRN FHL2 ABCF3 PUF60 NUP153 ILK NIT1 FOXK2 CDC20 ADI1 HSPB1 SLC7A11 IST1 GET1 POLR2I
TLCD3A NIP7 CCNB2 SAE1 SLC9B2 NOL11 APOE SMN2 SLC25A46 IBTK JPT1 TOPBP1 PCID2 ZWILCH LOC124907782 YRDC MKNK1 OSBPL9 ATMIN DHX16 SULT1A2 P4HA1 HACD3 ABCE1 DNAJB2
PFDN2 GRB2 CAPNS1 HSPA5 GALE ATP6V0B CSNK2A2 ARL6IP1 CHMP4B SNRPC CDR2L HSPA1A USP6NL AKR7A2 STUB1 ATP5PD PSRC1 PDXDC1 CASC3 TMEM14B CIAO2B DCAF16 NQO1 PEG10 RFC2
GRPEL1 RALB LYRM1 KDM3A NUP62 LGALS1 HDAC3 EXOSC8 NAA16 LASP1 ZCCHC8 ARGLU1 ZDHHC6 HDAC2 PPP1R8 BABAM1 DSG2 POGK SLC67A1 SPATA2L SERPINB6 RNF139 MTCH1 IPO5 ITGAE
NEK4 LLGL2 PEBP1 KIAA0232 ATP6V0C ZBTB35 LRRC40 MED28 GOT2 AKIRIN1 BNIP2 RHOBTB1 MEAF6 BCKDK SUMO4 TRAK2 DAZAP1 MED24 CARS2 CARMIL1 DCTN5 IFT88 PYGL TMEM45A AKAP8
PIR ELAVL1 ANXA5 TSPAN6 MED4 CAPRIN2 DDX3Y CERK TCTN1 NISCH MAFG AP1G1 SPRY2 UBL3 SS18L2 DIABLO TOMM6 DUSP14 GTF2E2 RWDD3 NRIP1 TOM1L1 ZFYVE16 AURKB MAD2L1BP
PGM1 MAP4K3 GATB ENTPD6 BLOC1S1 AGMAT CUL4A TPM4 SARAF RNF138 AARS1 TNNT1 TFRC PHKB PSMD3 CHD1L NAE1 CUTA SNRPA VDAC1 KCTD2 TGFBR3 SERPINE1 CALM3 WDR45B
DDX19A PMF1-BGLAP MYL6B BECN1 SNX17 PEPD ACY1 TRIP4 QPRT XRCC6 CDC16 GNG5 FAM8A1 VAT1 LRRC47 PRP4K SLC35A1 MRTO4 IDH3B SYNGR2 WASF1 LAS1L ANAPC1 USP36 TGDS
BYSL TRAPPC6A YTHDF3 MRS2 RRS1 NUP54 RNF5 CYB5R3 CENPS-CORT TUFM P4HB PIPOX METTL22 NT5C ATP1A4 GAMT KHDC4 CLPX TFG PXMP2 PSMD2 DNALI1 PNKP C5 KCTD3
EMP2 DCP1A PTPN12 POMP RRN3 RAB4A USP8 EI24 THUMPD1 ECD MYCBP MTFR1 TRAPPC2L CH25H TIMM17B HPGD ID2 ETS1 HPD DNAJB14 MICU2 DCPS GOLGA7 USP14 CEBPZ
EFHC1 MED17 COPS8 MPC2 ITPA CGGBP1 ANKS1A SDHC BZW2 DYNC2H1 SNRPB EAPP POLR3E VAPA FIS1 COIL MTRF1 ANKRD10 AZGP1 SMG8 LEPROTL1 USO1 BFAR ZFR PTDSS1
SMARCAL1 HEATR1 BMP4 CHEK2 CLTC NNT AVPI1 SEC24B BUD23 AACS VOPP1 COPS7A CBY1 TMEM39A NPLOC4 TMED10 MGST2 IER3 DCAF6 S100A9 SEC23B SREBF1 PRPF4 PIK3C2A IKZF5
ADSL ANXA10 FTH1 PDF SRSF10 LOC128125822 NDUFS2 ERP29 RBM7 GPS1 DDX19B SNRNP25 RALY CYB5A UCHL3 PLS3 EIF4EBP1 RAB7A CCNA2 TRIP13 APH1A G3BP2 NR0B2 ERCC3 YARS2
JOSD1 SNCA SLC29A3 GTPBP4 MRPL57 DYNC1I2 FAM222B MED21 GNAI2 AHCYL1 PRNP SLC25A24 IFRD2 SELENOW SELENBP1 AMDHD2 TATDN2 CRYGD SF3A1 SUCLG2 CD63 GDE1 SPG7 TOB1 PRPSAP1
CHMP2B TYR NDUFS1 PTPN1 APOC1 HMOX1 GCHFR DDA1 PLA2G15 CTSH USP39 ARF1 TOX3 ILKAP EMC8 ARPP19 SLC16A3 NCAPG2 RBM39 MCFD2 UQCRC2 CRYZ MACF1 ALDOC SNIP1
ESYT1 CNOT7 PECR RHOC RNMT SMARCE1 DTD1 ZDHHC4 PANK2 LITAF BNIP3 VRK3 TFDP1 AKAP11 OXSR1 GABARAPL2 PLEKHA5 TUBGCP3 UGGT2 VKORC1 FN3KRP GOLT1A UBAC1 NR1H2 SRSF9
ZNF281 VPS35 ZC3H7A B3GNT2 WDR11 STAM MRPL48 DDRGK1 DTYMK NUDT21 WBP2 VRK2 LRRC42 DNAAF5 GTF2IRD1 SCCPDH STOML2 SRSF2 CHEK1 ASCC3 SDHA PRKAR1A ZFAND1 ACBD3 MLH1
TRAPPC8 CRLF3 SIRT7 MRPL17 AFG3L2 VCPKMT TIPIN LAPTM4B WARS1 BTBD3 RFC3 DDTL IQGAP1 SEC16A TOE1 BST2 CEBPG IFT46 CFAP20 PCNP MRM3 CDYL TCEAL4 HMG20B LZTS3
KIFAP3 NDEL1 MAGED4B GCN1 CDC6 MVP ZC2HC1A SNRPD2 KANSL2 RFWD3 RPP38 KARS1 CTSD RPRD1A GPRC5C POLR1D COX17 CRABP2 H3-3B ZNF518A NACC2 ACOX1 WDR1 TENT5A RAD21
ESF1 PCM1 LNX1 GTF3C3 SHMT2 DHRS2 RAB20 XPO1 PRRC1 MNAT1 ZBTB11 TOMM34 CHMP1A LGALS3BP UBE2V2 RPL37A UBA2 DCTPP1 MTHFD1 GATA4 LAMTOR5 TMBIM6 KPNA3 DPY19L4 SEC31A
BPHL MTRR EIF4B PTP4A2 SLC2A6 AHCTF1 ERI2 UBP1 NDUFA9 CPB2 UBFD1 PLEKHB1 CDR2 EMG1 URI1 FAM114A1 UBXN8 UNC50 RAB13 CKLF-CMTM1 BIN3 DDX47 TSEN34 AGO2 COPS5
TEX10 PPP4C AGPAT5 MLPH NCSTN VPS4A CANT1 SIRT5 GCC2 EIF6 NQO2 PPT1 AMZ2 UGDH PEX2 ITGB2 KLK5 HMGXB4 GALNS GTF2F2 DHX15 SAMM50 VAMP3 TGFBR2 COX6C
RBBP8 NAP1L4 VSIG2 TPGS2 PHLDA2 NDUFC1 HAX1 NINL RPS17 IMPA1 SLC30A9 TMEM230 HNRNPH2 BSDC1 SCRIB OARD1 SLC39A7 PALB2 ECI2 RPL23A SMIM41 NR4A2 ANAPC5 AHR GLO1
CKAP2 NELFCD RIDA TRIP6 LYRM4 XPO4 VWA8 MICAL1 GRID1 TBC1D8 HNRNPK ALDH9A1 POLR3F MSRB2 TEX30 LONP2 ACAA1 KIN BLCAP GMPPA TLK2 UCHL5 GAS2 RBBP4 USP13
POGLUT1 EIF3J MRPL16 SDHB CDIPT MTMR6 SLC31A1 MAFF RPL19 ASDURF LOC128031832 TBCC NUFIP1 DCTN6 DEK RNASE1 PCK2 RYK ENO2 SERINC1 KNOP1 ZNF106 GTF2B VTA1 CAPN7
UAP1 DHTKD1 HSPH1 MFAP1 SUCLA2 SRSF8 CSTF3 UTP20 PTCD3 WDR83OS FEM1C SETD6 EXOSC10 LAMTOR3 CMAS PAAF1 HMGCL SLC44A1 CFAP45 NIT2 PPIC PAPSS1 SNRPN MRFAP1L1 CEMIP2
AP2S1 YME1L1 EIF4H EIF3B HACD2 PBX3 PDLIM1 TPGS1 XPO6 ABCD3 ALG11 FAF2 TTC38 CFI PCTP INTS6 SDCBP ATF6 TBC1D4 CAMK2N1 ZCCHC2 NETO2 ACTN4 STX3 INTS9
LCMT1 SQSTM1 ANXA11 EIF4E2 GOLPH3 WBP4 GATC HAMP COQ9 LPCAT1 JMJD6 PPID FAM131A DPYSL2 CHD1 SLC23A1 BZW1 MTMR12 MYCBP2 HNRNPD NDUFA10 TIGAR EPS8 S100A8 MCM4
MAPK1IP1L PAIP1 DDX56 TMED1 SLC1A5 NEMF NXT1 PTOV1 EMC2 SPCS1 FEM1B BTBD1 BAX TOR1AIP1 UGT2B28 RABGGTB PCMT1 UBE2NL HMGA2 XRCC5 SLC61A1 SF3A3 CHAC1 POLR2G MSMO1
TMEM177 RBCK1 GGA2 CIB1 MAEA CAPN3 NUDC SRRM1 ELOF1 CCP110 ITIH2 HNRNPDL DCXR SLC2A9 LYPLA1-TCEA1 URB2 ISG20L2 PSMG1 PON3 TMED2 LTA4H METTL25B CCL20 TMEM248 MGST3
COL4A5 KDELR2 TMEM47 SCPEP1 USP9X PLIN3 WDR18 KANSL1 HLA-DMA CHL1 QSOX1 BCS1L CAP1 SHC1 RIOK3 MPHOSPH6 DHX9 PYROXD1 SUPT5H FDFT1 PSMD9 RNF34 GNPAT POLR2D RBKS
ENY2 RPS24 BHMT MAPRE1 MTO1 STK25 LAPTM4A NSFL1C POLR2E DDX23 ACSS3 PDCD6 GNPDA1 PARL RPF1 MTX2 RAB11A NELFE RAP2A ACSL3 OSBPL1A ANKRD11 TMEM53 SERPINH1 HMGN4
RAB32 CEBPA DPP8 TUBB2B TRIAP1 EIF2D MAGEF1
